Set: LJP006 HCC515 24H-GSK-2126458-3.33
Species: Homo sapiens
Database: Enrichr library LINCS L1000 Chem Pert
Set type: genes differentially expressed after treatment with a drug or compound
Resource: https://clue.io/

Up-regulated or higher (105):
- RPS4Y1 (ribosomal protein S4 Y-linked 1)
- DNAJB9 (DnaJ heat shock protein family (Hsp40) member B9)
- TSC22D1 (TSC22 domain family member 1)
- EIF4B (eukaryotic translation initiation factor 4B)
- SCNN1A (sodium channel epithelial 1 subunit alpha)
- MUC1 (mucin 1, cell surface associated)
- GPX3 (glutathione peroxidase 3)
- MINDY1 (MINDY lysine 48 deubiquitinase 1)
- HSD17B11 (hydroxysteroid 17-beta dehydrogenase 11)
- ZNF277 (zinc finger protein 277)
- PPL (periplakin)
- ABCC3 (ATP binding cassette subfamily C member 3)
- TCTA (T cell leukemia translocation altered)
- LTBP3 (latent transforming growth factor beta binding protein 3)
- AMIGO2 (adhesion molecule with Ig like domain 2)
- GAB2 (GRB2 associated binding protein 2)
- QPCT (glutaminyl-peptide cyclotransferase)
- TFPI (tissue factor pathway inhibitor)
- RETREG2 (reticulophagy regulator family member 2)
- RPL28 (ribosomal protein L28)
- BCL3 (BCL3 transcription coactivator)
- N4BP2L2 (NEDD4 binding protein 2 like 2)
- IGBP1 (immunoglobulin binding protein 1)
- H2AC6 (H2A clustered histone 6)
- NUPR1 (nuclear protein 1, transcriptional regulator)
- SLC35E2B (solute carrier family 35 member E2B)
- ARMCX6 (armadillo repeat containing X-linked 6)
- KLHL24 (kelch like family member 24)
- EFNA1 (ephrin A1)
- TSC22D3 (TSC22 domain family member 3)
- CD55 (CD55 molecule (Cromer blood group))
- CCDC92 (coiled-coil domain containing 92)
- MXI1 (MAX interactor 1, dimerization protein)
- LETMD1 (LETM1 domain containing 1)
- UGDH (UDP-glucose 6-dehydrogenase)
- ASCL1 (achaete-scute family bHLH transcription factor 1)
- PLXNB2 (plexin B2)
- IDS (iduronate 2-sulfatase)
- DEPTOR (DEP domain containing MTOR interacting protein)
- PYCARD (PYD and CARD domain containing)
- APOD (apolipoprotein D)
- TNFSF10 (TNF superfamily member 10)
- CDIPT (CDP-diacylglycerol--inositol 3-phosphatidyltransferase)
- LEPROT (leptin receptor overlapping transcript)
- ANKRD36B (ankyrin repeat domain 36B)
- SMPDL3A (sphingomyelin phosphodiesterase acid like 3A)
- ORAI3 (ORAI calcium release-activated calcium modulator 3)
- TSPAN4 (tetraspanin 4)
- CCN3 (cellular communication network factor 3)
- SAT1 (spermidine/spermine N1-acetyltransferase 1)
- LXN (latexin)
- SLC38A2 (solute carrier family 38 member 2)
- NAMPT (nicotinamide phosphoribosyltransferase)
- PDCD4 (programmed cell death 4)
- DDX17 (DEAD-box helicase 17)
- SULT1A1 (sulfotransferase family 1A member 1)
- GRN (granulin precursor)
- SPP1 (secreted phosphoprotein 1)
- EIF3F (eukaryotic translation initiation factor 3 subunit F)
- CFB (complement factor B)
- ACVR1 (activin A receptor type 1)
- CLU (clusterin)
- PLIN2 (perilipin 2)
- NEAT1 (nuclear paraspeckle assembly transcript 1)
- HBP1 (HMG-box transcription factor 1)
- SLC25A6 (solute carrier family 25 member 6)
- IFNGR1 (interferon gamma receptor 1)
- SOX4 (SRY-box transcription factor 4)
- N4BP2L1 (NEDD4 binding protein 2 like 1)
- HMOX1 (heme oxygenase 1)
- SLC7A11 (solute carrier family 7 member 11)
- CD44 (CD44 molecule (IN blood group))
- VDAC1 (voltage dependent anion channel 1)
- BTG1 (BTG anti-proliferation factor 1)
- MTMR11 (myotubularin related protein 11)
- CCNG2 (cyclin G2)
- DUSP5 (dual specificity phosphatase 5)
- KCNJ15 (potassium inwardly rectifying channel subfamily J member 15)
- RAB31 (RAB31, member RAS oncogene family)
- FOXO4 (forkhead box O4)
- TPP1 (tripeptidyl peptidase 1)
- CTSA (cathepsin A)
- COL11A1 (collagen type XI alpha 1 chain)
- GABARAPL1 (GABA type A receptor associated protein like 1)
- GLS (glutaminase)
- CCNB1IP1 (cyclin B1 interacting protein 1)
- RAP1GAP (RAP1 GTPase activating protein)
- ARMCX1 (armadillo repeat containing X-linked 1)
- C1RL (complement C1r subcomponent like)
- IFITM1 (interferon induced transmembrane protein 1)
- KRT7 (keratin 7)
- GLUL (glutamate-ammonia ligase)
- SLC34A2 (solute carrier family 34 member 2)
- RSRP1 (arginine and serine rich protein 1)
- GSN (gelsolin)
- LAMP2 (lysosome associated membrane protein 2)
- CAMLG (calcium modulating ligand)
- BEX4 (brain expressed X-linked 4)
- CAPN1 (calpain 1)
- POLR1D (RNA polymerase I and III subunit D)
- HEBP1 (heme binding protein 1)
- FAXDC2 (fatty acid hydroxylase domain containing 2)
- NPC2 (NPC intracellular cholesterol transporter 2)
- CRIP1 (cysteine rich protein 1)
- SLC39A6 (solute carrier family 39 member 6)

Down-regulated or lower (140):
AFP, ALDH1A2, ANP32E, APOBEC3B, ARL4C, ASF1B, ATAD2, AURKA, AURKB, BIRC5, BRCA1, BUB1, CCL2, CCN1, CCNA2, CCND1, CCNE1, CCNE2, CDC20, CDC25A, CDC6, CDC7, CDCA4, CDK1, CENPA,
CENPE, CENPU, CEP55, CHAF1A, CKB, CKS1B, COL4A2, COL5A1, CSE1L, CSRP2, DBF4, DDIT4, DDX21, DKK1, DLGAP5, DLK1, DNAJC9, DNMT1, DTL, EIF2S1, EZH2, F3, FABP5, FANCI, FEN1,
FOSL1, G0S2, GAL, GBP1, GINS1, GINS2, HELLS, HNRNPAB, ICMT, IGFBP3, IGFBP5, ITGA4, ITM2A, KIF11, KIF15, KIF18B, KIF20A, KRT15, LMNB1, MCM10, MCM2, MCM3, MCM4, MCM5, MCM6,
MECOM, MFAP4, MKI67, MSH2, MYBL1, MYBL2, NAV3, NCAPG, NCAPG2, NCAPH, NES, NOLC1, PBK, PCNA, PDGFRA, PHGDH, PLK1, POLA2, POLE2, PSPH, PTN, RAD51, RAD54B, RAD54L, RANBP1,
RCAN1, RFC2, RFC3, RFC4, RFC5, RGS4, RGS5, RRM1, RRM2, SCGB2A1, SFRP1, SHCBP1, SIVA1, SKP2, SMC2, SMC4, SPAG5, SPARCL1, SPC25, SRM, SUV39H1, TDP1, TF, TFDP1, TIMELESS,
TIPIN, TK1, TMEM47, TMPO, TOP2A, TPX2, TRIP13, TSPAN8, TUBB4B, TUBG1, TYMS, USP1, VRK1, YKT6, ZWINT
